Organism: Homo sapiens
Source: Enrichr library LINCS L1000 Chem Pert Consensus Sigs
Set type: genes differentially expressed after treatment with a drug or compound
Resource: https://maayanlab.cloud/sigcom-lincs/#/Download

Up-regulated or higher (245):
PLAT, GNAS, DDX39A, PRKAR2B, TGFA, A2M, SMTN, NKX3-1, NELL2, PI4KA, TNPO2, SFN, C3, MUC16, ARNT2, MECOM, ADGRA3, PLIN1, TTC3, ARAP1, SCGB1A1, IRAK1, EPB41L2, PLXNA1, ACSL3,
GPX3, NDE1, ENTPD6, SNAI2, FAM13B, NR3C1, SERPINB7, DKC1, MSMB, ACSL4, OAT, PLAC8, TSPOAP1, NEFH, EPCAM, SLC20A1, SEMA3C, C2CD2, SPRY2, ROBO1, FBLN1, SGMS1, ZNF331, SPART, FAM171A1,
VPS16, WNT5B, RANBP2, CCR2, OBSL1, ANKS1A, CTSC, NCAPD3, FHOD3, UVRAG, TRIM44, ENC1, NBPF10, FLRT3, HUWE1, SQLE, INAVA, COL6A2, MINK1, AOX1, PTPRA, ATP2B1, SFRP1, ADH1B, THAP12,
FCER1A, NDRG1, RND3, DMBT1, ADIPOQ, FLNA, PPOX, ATP1A1, MYH11, COPS7A, HLA-DQA1, SMC1A, CERK, TIMM17B, PKN2, CHRDL1, S100B, HMGA1, KRT5, FGL2, RSF1, TMEM260, ASRGL1, RTN1, TLR5,
EGR1, PIP4K2A, FXYD6, PDZD2, KIF14, TBC1D8, TMEM164, FOXD1, UCP2, ZIC1, SEC16A, DPT, TRIM29, RELN, PTGS2, IL1R1, ASAP1, NCALD, PTCH1, LPL, MAP4K3, HSPA1A, TKTL1, SSRP1, NCKAP1,
SCD5, ITGA4, DENND1B, CD8B, KANK1, HSPH1, C7, HSPA12A, GCLC, NCAM1, NTS, ATP2B4, ABCF1, PLCB1, PHIP, CENPE, AKR1C2, XCL1, NRP1, SUSD4, PRKCA, ASAP2, VTCN1, RBL2, SERPINF1,
SRSF7, KDM5A, TACSTD2, CYP4B1, GALNT3, MYBL1, GPC3, TSPYL5, DSP, KRT81, MRC2, YME1L1, AQP3, SLC23A2, PAK1, TARP, CLGN, EFNB2, IDH3B, CDH1, SRPX, DKK1, GZMK, CARMIL1, SLC22A3,
TCF21, NOP2, GABRE, KAT6B, KAT2B, ADAMTSL3, CSF1R, SLC7A1, GZMA, PITRM1, HAUS3, ODC1, MYC, SMURF2, AOC3, SPRED2, FGF13, TMX4, MEIS2, GMCL1, FBN2, BRD2, BAG3, RIN2, TBX3,
TRIB2, MATN2, F3, NRXN3, HMGCS1, FZD6, CEP350, DCBLD2, NFATC3, ISL1, RPL10, WWP2, SLC4A1, NPTX2, SMARCA2, SLIT2, CHD1L, STK10, AKR1C1, NDNF, ZBTB10, OSBPL10, TSPAN7, TRIM24, NR4A2,
NR2F2, PRP4K, TGFBR3, AMPD2, CD8A, TRIM14, LPAR6, LCN2, MBNL1, TNFAIP3, CCDC86, CX3CR1, PRAME, CREB3L2, ELOVL2, STK26, ANPEP, PI4KB, ADAM9, PCOLCE2

Down-regulated or lower (247):
ABAT, ACTA1, ADH5, ADIRF, ADM, ADO, AGT, AIM2, AK2, AMACR, AMDHD2, AP3S1, APBB2, APOL2, AREG, ARHGDIB, AZU1, BAX, BBOX1, BGN, BHLHE41, BSG, CA12, CA2, CD37,
CD40, CD52, CD55, CD79A, CD79B, CDC20, CDKN1A, CEACAM5, CH25H, CHI3L1, CHMP1B, CHPT1, CKB, CLDN7, CLEC11A, CLU, COL9A3, COX7A1, COXFA4L2, CREG1, CRIP1, CRK, CRYAB, CST1, CXCL13,
CXCR4, CYTIP, DAPK1, DCPH1, DDB2, DDT, DIPK1A, DMAC2L, DNAJB9, DNAJC12, DUOX2, E2F2, ECHDC3, ECM1, EEF1A2, EFEMP1, EFHD1, EIF3I, ELP4, ENPP2, ERG, ETFDH, ETNPPL, EVA1B, EXOSC4,
FAS, FKBP11, FKBP14, FOXJ3, FTO, GAL, GALNT7, GAS1, GDF3, GJA1, GLIPR1, GLRX, GMFG, GOLM1, GPX1, GSPT2, GSTM3, GSTP1, HEPH, HHEX, HILPDA, HK2, HMGN3, HMOX1, HSD17B4,
HSPB8, HTATIP2, ICAM2, ICAM3, ID3, IFI27, IFIT3, IL15, IL15RA, IL32, IRF7, ISG20, JCHAIN, KCNE4, KCNJ16, KRT18, LGALS4, LMBRD1, LOX, LY75, LY96, MALL, MAP2K6, MAP7, MEF2C,
MET, METRN, MEX3D, MGMT, MMP11, MRPL39, MRPS30, MSRB1, MXI1, MYBPC1, MYL5, MYL6B, MZB1, NAMPT, NAT1, NDN, NDUFAF1, NLRP2, NNMT, NPY, NUPR1, NUSAP1, OAS1, OAZ2, OXA1L,
PCLAF, PCSK6, PDCD4, PDLIM3, PGAM1, PLAAT3, PLIN3, PMAIP1, PMP22, PNMA2, POU2AF1, PPIC, PPP1R3C, PPT1, PRDX1, PRKACB, PSD3, PSMD10, PTPRD, QRSL1, RAPGEF2, RAPGEF5, RARRES2, RASSF2, RBBP4,
RELB, RFTN1, RGCC, RGS2, RHOB, RHOH, RIDA, RMND1, RNF128, RNF141, RPS26, RPS27L, RRAGC, RWDD2B, SC5D, SCG5, SCGB2A2, SEC11A, SEL1L3, SERPINB9, SERPINI1, SH3BGR, SIRT3, SLA, SLC1A1,
SLC31A2, SLC39A8, SMCO4, SMYD3, SNAP23, SPAG4, SPINK1, SPINK2, SQOR, SSBP2, ST3GAL5, STC2, STMN4, STN1, STX12, STXBP2, SWAP70, TAF10, TCEAL9, TCF4, TCL1A, TFF1, TLR4, TM2D3, TMEM140,
TMEM176B, TMEM45A, TMT1A, TNFAIP6, TNFSF10, TNNT1, TP53I3, TPD52L1, TPK1, TPM4, TRIM22, TRIM5, TUBB4A, TXNDC9, TYMP, VAMP8, VCAN, VSNL1, WASHC4, YTHDF1, YWHAE, ZMAT3

Set: Perillyl-Alcohol
